Organism: Homo sapiens
Source: Harmonizome dataset Tahoe Therapeutics Tahoe 100M Perturbation Atlas
Set type: drug perturbation
Association: gene-drug perturbation associations by differential expression of gene following drug perturbation
Measurement: gene expression by RNA-seq

Increased expression (100):
- KRT8 (keratin 8)
- PTPRN2 (protein tyrosine phosphatase receptor type N2)
- NFAT5 (nuclear factor of activated T cells 5)
- DCBLD2 (discoidin, CUB and LCCL domain containing 2)
- SDC4 (syndecan 4)
- AHNAK (AHNAK nucleoprotein)
- PABPC1 (poly(A) binding protein cytoplasmic 1)
- NEBL (nebulette)
- KRT18 (keratin 18)
- CEMIP (cell migration inducing hyaluronidase 1)
- ACTG1 (actin gamma 1)
- ROCK2 (Rho associated coiled-coil containing protein kinase 2)
- FAT1 (FAT atypical cadherin 1)
- OSBPL10 (oxysterol binding protein like 10)
- HSP90AB1 (heat shock protein 90 alpha family class B member 1)
- HSPA5 (heat shock protein family A (Hsp70) member 5)
- CTNNA1 (catenin alpha 1)
- PPP1R15A (protein phosphatase 1 regulatory subunit 15A)
- LDHA (lactate dehydrogenase A)
- NCEH1 (neutral cholesterol ester hydrolase 1)
- ABTB2 (ankyrin repeat and BTB domain containing 2)
- PMEPA1 (prostate transmembrane protein, androgen induced 1)
- HSP90B1 (heat shock protein 90 beta family member 1)
- DSPP (dentin sialophosphoprotein)
- EIF3A (eukaryotic translation initiation factor 3 subunit A)
- TRIM2 (tripartite motif containing 2)
- CTBP2 (C-terminal binding protein 2)
- PTPRK (protein tyrosine phosphatase receptor type K)
- FNDC3B (fibronectin type III domain containing 3B)
- IMMP2L (inner mitochondrial membrane peptidase subunit 2)
- SLC2A1 (solute carrier family 2 member 1)
- ARHGAP32 (Rho GTPase activating protein 32)
- MGAT5 (alpha-1,6-mannosylglycoprotein 6-beta-N-acetylglucosaminyltransferase)
- RPS12 (ribosomal protein S12)
- MACC1 (MET transcriptional regulator MACC1)
- ANKRD11 (ankyrin repeat domain 11)
- DNAJC5 (DnaJ heat shock protein family (Hsp40) member C5)
- SMURF2 (SMAD specific E3 ubiquitin protein ligase 2)
- SLC12A2 (solute carrier family 12 member 2)
- SMAD3 (SMAD family member 3)
- SEMA3B (semaphorin 3B)
- SERINC5 (serine incorporator 5)
- EPB41L1 (erythrocyte membrane protein band 4.1 like 1)
- UBE2H (ubiquitin conjugating enzyme E2 H)
- EPS8 (EGFR pathway substrate 8, signaling adaptor)
- MAML2 (mastermind like transcriptional coactivator 2)
- CANX (calnexin)
- DSCAM (DS cell adhesion molecule)
- EHBP1 (EH domain binding protein 1)
- SDK1 (sidekick cell adhesion molecule 1)
- HNRNPA1 (heterogeneous nuclear ribonucleoprotein A1)
- BCL2L1 (BCL2 like 1)
- STT3B (STT3 oligosaccharyltransferase complex catalytic subunit B)
- NEDD4L (NEDD4 like E3 ubiquitin protein ligase)
- MYO1E (myosin IE)
- RALY (RALY heterogeneous nuclear ribonucleoprotein)
- PCSK5 (proprotein convertase subtilisin/kexin type 5)
- TIPARP (TCDD inducible poly(ADP-ribose) polymerase)
- ACTN4 (actinin alpha 4)
- NKD1 (NKD inhibitor of Wnt signaling pathway 1)
- TNFRSF21 (TNF receptor superfamily member 21)
- RPS3 (ribosomal protein S3)
- MAN1A1 (mannosidase alpha class 1A member 1)
- ZNRF3 (zinc and ring finger 3)
- HDLBP (high density lipoprotein binding protein)
- ANXA2 (annexin A2)
- SMAD2 (SMAD family member 2)
- RAB10 (RAB10, member RAS oncogene family)
- LPP (LIM domain containing preferred translocation partner in lipoma)
- VCL (vinculin)
- CADPS (calcium dependent secretion activator)
- NPM1 (nucleophosmin 1)
- ZSWIM6 (zinc finger SWIM-type containing 6)
- UBE2E2 (ubiquitin conjugating enzyme E2 E2)
- APP (amyloid beta precursor protein)
- YAP1 (Yes1 associated transcriptional regulator)
- SPTBN1 (spectrin beta, non-erythrocytic 1)
- ETV6 (ETS variant transcription factor 6)
- MYOF (myoferlin)
- MYL6 (myosin light chain 6)
- TMEM123 (transmembrane protein 123)
- ADAM19 (ADAM metallopeptidase domain 19)
- EIF4A2 (eukaryotic translation initiation factor 4A2)
- EXOC4 (exocyst complex component 4)
- AGAP1 (ArfGAP with GTPase domain, ankyrin repeat and PH domain 1)
- AKAP9 (A-kinase anchoring protein 9)
- SYNE2 (spectrin repeat containing nuclear envelope protein 2)
- CDC42BPA (CDC42 binding protein kinase alpha)
- SNTB1 (syntrophin beta 1)
- SLC2A3 (solute carrier family 2 member 3)
- ZBTB20 (zinc finger and BTB domain containing 20)
- TOP1 (DNA topoisomerase I)
- GMDS (GDP-mannose 4,6-dehydratase)
- LOC112694756 (uncharaterized LOC112694756)
- SQSTM1 (sequestosome 1)
- NFE2L2 (NFE2 like bZIP transcription factor 2)
- KCNH8 (potassium voltage-gated channel subfamily H member 8)
- BZW1 (basic leucine zipper and W2 domains 1)
- MYO10 (myosin X)
- PARD3B (par-3 family cell polarity regulator beta)

Decreased expression (100):
- FTL (ferritin light chain)
- TMSB10 (thymosin beta 10)
- PTMA (prothymosin alpha)
- CST3 (cystatin C)
- RPL31 (ribosomal protein L31)
- RPS6 (ribosomal protein S6)
- PPDPF (pancreatic progenitor cell differentiation and proliferation factor)
- NDRG1 (N-myc downstream regulated 1)
- RPS5 (ribosomal protein S5)
- TRA2A (transformer 2 alpha homolog)
- CALM2 (calmodulin 2)
- HMGA1 (high mobility group AT-hook 1)
- CLDN3 (claudin 3)
- LUC7L3 (LUC7 like 3 pre-mRNA splicing factor)
- RPL32 (ribosomal protein L32)
- S100A10 (S100 calcium binding protein A10)
- RPS2 (ribosomal protein S2)
- CCND1 (cyclin D1)
- RPL28 (ribosomal protein L28)
- SLC20A1 (solute carrier family 20 member 1)
- KMT2E (lysine methyltransferase 2E (inactive))
- HLA-A (major histocompatibility complex, class I, A)
- ITGB1 (integrin subunit beta 1)
- EGR1 (early growth response 1)
- RPS23 (ribosomal protein S23)
- S100A2 (S100 calcium binding protein A2)
- RBM39 (RNA binding motif protein 39)
- CALM1 (calmodulin 1)
- PELI1 (pellino E3 ubiquitin protein ligase 1)
- EIF1 (eukaryotic translation initiation factor 1)
- GAPDH (glyceraldehyde-3-phosphate dehydrogenase)
- RPS29 (ribosomal protein S29)
- ZNF706 (zinc finger protein 706)
- MXD1 (MAX dimerization protein 1)
- ATP5F1B (ATP synthase F1 subunit beta)
- RNF145 (ring finger protein 145)
- FOSL1 (FOS like 1, AP-1 transcription factor subunit)
- NAMPT (nicotinamide phosphoribosyltransferase)
- PERP (p53 apoptosis effector related to PMP22)
- RPL11 (ribosomal protein L11)
- SRRM2 (serine/arginine repetitive matrix 2)
- GGNBP2 (gametogenetin binding protein 2)
- DUSP5 (dual specificity phosphatase 5)
- RPLP1 (ribosomal protein lateral stalk subunit P1)
- TOMM20 (translocase of outer mitochondrial membrane 20)
- UQCRQ (ubiquinol-cytochrome c reductase complex III subunit VII)
- RYBP (RING1 and YY1 binding protein)
- PKM (pyruvate kinase M1/2)
- WSB1 (WD repeat and SOCS box containing 1)
- ZFP36 (ZFP36 zinc finger CCCH-type)
- TRMT112 (tRNA methyltransferase activator subunit 11-2)
- RPL38 (ribosomal protein L38)
- CTNNB1 (catenin beta 1)
- PLAUR (plasminogen activator, urokinase receptor)
- NOP58 (NOP58 ribonucleoprotein)
- TFG (trafficking from ER to golgi regulator)
- RPS13 (ribosomal protein S13)
- DPM1 (dolichyl-phosphate mannosyltransferase subunit 1, catalytic)
- BCLAF1 (BCL2 associated transcription factor 1)
- TRA2B (transformer 2 beta homolog)
- POLR2A (RNA polymerase II subunit A)
- THOC2 (THO complex subunit 2)
- SLC25A3 (solute carrier family 25 member 3)
- ESYT2 (extended synaptotagmin 2)
- RNF149 (ring finger protein 149)
- TAF1D (TATA-box binding protein associated factor, RNA polymerase I subunit D)
- GNAS (GNAS complex locus)
- MAP1LC3B (microtubule associated protein 1 light chain 3 beta)
- MAP4K5 (mitogen-activated protein kinase kinase kinase kinase 5)
- TAF15 (TATA-box binding protein associated factor 15)
- ACBD3 (acyl-CoA binding domain containing 3)
- UBA52 (ubiquitin A-52 residue ribosomal protein fusion product 1)
- RPS11 (ribosomal protein S11)
- HYCC1 (hyccin PI4KA lipid kinase complex subunit 1)
- RPL21 (ribosomal protein L21)
- HNRNPH1 (heterogeneous nuclear ribonucleoprotein H1)
- DYNLRB1 (dynein light chain roadblock-type 1)
- GOLGA4 (golgin A4)
- EDN1 (endothelin 1)
- HNRNPK (heterogeneous nuclear ribonucleoprotein K)
- MIER1 (MIER1 transcriptional regulator)
- MKI67 (marker of proliferation Ki-67)
- SERPINB1 (serpin family B member 1)
- UPP1 (uridine phosphorylase 1)
- PFN1 (profilin 1)
- ZDHHC20 (zDHHC palmitoyltransferase 20)
- HDGF (heparin binding growth factor)
- UBE2M (ubiquitin conjugating enzyme E2 M)
- H1-4 (H1.4 linker histone, cluster member)
- CCNK (cyclin K)
- GORASP2 (golgi reassembly stacking protein 2)
- SRPK2 (SRSF protein kinase 2)
- SCAF11 (SR-related CTD associated factor 11)
- RPS15 (ribosomal protein S15)
- CDK2AP2 (cyclin dependent kinase 2 associated protein 2)
- NKTR (natural killer cell triggering receptor)
- FAM168B (family with sequence similarity 168 member B)
- DNAJA1 (DnaJ heat shock protein family (Hsp40) member A1)
- RNF114 (ring finger protein 114)
- FMR1 (fragile X messenger ribonucleoprotein 1)

Gene list: Tubulin inhibitor 6_SW1417
Tubulin inhibitor 6 perturbation in SW1417 cell line (Tahoe Therapeutics)
